CRCGN009_HEPG2_24H:A11
Homo sapiens, Harmonizome dataset Carcinogenome Chemical Perturbation Carcinogenicity Signatures

propyl gallate 2.49 um perturbation at 24 h in HEPG2 (Carcinogenome)

Set type: small molecule perturbation
Association: gene-small molecule perturbation associations by differential expression of gene following small molecule perturbation
Measurement: gene expression by L1000 assay

Increased expression (25):
AMDHD2, RPL39L, GPATCH8, RRS1, CYCS, MAP7, CHN1, HERC6, STK10, P4HTM, CCL2, PPARG, LSR, CIAO3, TIMM22, NR1H2, MLLT11, VGLL4, BAX, KDM5A, HSPA1A, TRIM16, DPP4, TEX10, NUDT9

Decreased expression (27):
- LDHD (lactate dehydrogenase D)
- TLR4 (toll like receptor 4)
- INPP1 (inositol polyphosphate-1-phosphatase)
- CDKN1B (cyclin dependent kinase inhibitor 1B)
- PCCB (propionyl-CoA carboxylase subunit beta)
- HERPUD1 (homocysteine inducible ER protein with ubiquitin like domain 1)
- DNM1L (dynamin 1L)
- TOMM34 (translocase of outer mitochondrial membrane 34)
- OXA1L (OXA1L mitochondrial inner membrane insertase)
- IARS2 (isoleucyl-tRNA synthetase 2, mitochondrial)
- IDH1 (isocitrate dehydrogenase (NADP(+)) 1)
- PSRC1 (proline and serine rich coiled-coil 1)
- VAT1 (vesicle amine transport 1)
- ST6GALNAC2 (ST6 N-acetylgalactosaminide alpha-2,6-sialyltransferase 2)
- GNAS (GNAS complex locus)
- LYPLA1 (lysophospholipase 1)
- CEBPD (CCAAT enhancer binding protein delta)
- LAP3 (leucine aminopeptidase 3)
- LAGE3 (L antigen family member 3)
- RALA (RAS like proto-oncogene A)
- ITFG1 (integrin alpha FG-GAP repeat containing 1)
- HMGCS1 (3-hydroxy-3-methylglutaryl-CoA synthase 1)
- EGF (epidermal growth factor)
- ZMIZ1 (zinc finger MIZ-type containing 1)
- CCNB2 (cyclin B2)
- MPC2 (mitochondrial pyruvate carrier 2)
- SNX11 (sorting nexin 11)
